ZFP62
Homo sapiens, CM4AI KOLF21J CRISPRi Gene Perturbation Atlas, Harmonizome

Up-regulated genes (189):
ABCC6, ABRA, ADAT1, ADGRG1, AFP, AMFR, APEH, APOBEC3G, APOC1, ARHGEF2, ARL13A, ATP2B3, BANF2, BAZ2B, BCO1, BEST3, C18orf63, C22orf42, C2CD4A, C7, CCNB3, CCR6, CD69, CEACAM7, CFAP90,
CGB3, CHI3L2, CLEC18B, CLEC3A, CLEC4D, CORO7, CPHXL, CRH, CRYGA, CST11, CYP2C19, CYSLTR2, DBR1, DDX42, DEFB135, DPM3, DUOXA1, EBF2, EHF, ELFN2, ENTHD1, EPO, EYA1, FAM228A, FATE1,
FLT3, FOXP3, FPR1, FZD1, GASK1B, GBA3, GBP4, GJA4, GLB1L2, GPR84, GSDMC, GYS2, H2BC15, HHIPL2, HNF1A, HORMAD1, HRH4, HSPBP1, HTR3E, IL13RA2, IL16, IMPG1, IQCJ, ITGAM, KIF25,
KRABD2, KRT25, KRT3, LCN1, LOC102724877, LOXL4, LPO, LRRC56, LTF, MAEL, MAGEB17, MAPK11, MB, MFSD8, MIOX, MMS22L, MNX1, MOBP, MORC1, MORF4L1, MPO, MRAP2, MROH5, MSX2, NAA11,
NCF1, NKX6-2, NPAP1, NPIPA9, NPPC, NPY1R, NRN1, OAS2, OLIG2, OR1A1, OR2T8, OR51A4, OR52N5, PCDH10, PDCD1, PHF24, PLD5, POGK, POTEJ, PRDM12, PRH2, PRICKLE4, PRTN3, PTH, PTP4A1,
PTPRR, PXDC1, QRFP, RAB11FIP3, RFPL1, RFPL3, RGPD3, RHNO1, RLBP1, RNF19A, RS1, RTN1, SGCA, SHE, SLC16A10, SLC22A10, SLC28A2, SLC38A3, SLC39A10, SLC4A1, SLITRK1, SLX1B, SMIM31, SMIM35, SNAPC1,
SP100, SPATA22, SPATA3, SPDYE11, SPINK4, SPP2, STARD6, STIL, STMN4, STOML3, STRA6, STX11, SUPT20HL1, TAL2, TAS2R20, TAS2R40, TBATA, TBC1D10C, TCEANC2, THSD1, THSD8, TMEM207, TMEM276-ZFTRAF1, TMEM86B, TMIGD2,
TNFAIP8, TNFSF14, TNIP3, TSHR, TUBA1C, UNC13B, WDFY4, WNT8B, XKRX, XPO6, XRRA1, ZACN, ZG16B, ZNF543
